Organism: Homo sapiens
Source: Enrichr library LINCS L1000 Chem Pert
Set type: genes differentially expressed after treatment with a drug or compound
Resource: https://clue.io/

Up-regulated or higher (45):
- IRF1 (interferon regulatory factor 1)
- C5 (complement C5)
- ZWILCH (zwilch kinetochore protein)
- BNC2 (basonuclin zinc finger protein 2)
- ZWINT (ZW10 interacting kinetochore protein)
- ZXDB (zinc finger X-linked duplicated B)
- CHEK1 (checkpoint kinase 1)
- PGAM1 (phosphoglycerate mutase 1)
- ZXDC (ZXD family zinc finger C)
- MBNL1 (muscleblind like splicing regulator 1)
- SMC1A (structural maintenance of chromosomes 1A)
- APEH (acylaminoacyl-peptide hydrolase)
- BBX (BBX high mobility group box domain containing)
- PKP3 (plakophilin 3)
- IFT22 (intraflagellar transport 22)
- GRM4 (glutamate metabotropic receptor 4)
- RAD50 (RAD50 double strand break repair protein)
- ABHD2 (abhydrolase domain containing 2, acylglycerol lipase)
- IGHM (immunoglobulin heavy constant mu)
- WASHC3 (WASH complex subunit 3)
- THAP11 (THAP domain containing 11)
- RNPS1 (RNA binding protein with serine rich domain 1)
- CCL25 (C-C motif chemokine ligand 25)
- PLS1 (plastin 1)
- NPM1 (nucleophosmin 1)
- ASPN (asporin)
- GUF1 (GTP binding elongation factor GUF1)
- BUB1 (BUB1 mitotic checkpoint serine/threonine kinase)
- HDGFL3 (HDGF like 3)
- CCDC144A (coiled-coil domain containing 144A)
- CALM1 (calmodulin 1)
- NPDC1 (neural proliferation, differentiation and control 1)
- CLIP1 (CAP-Gly domain containing linker protein 1)
- ASRGL1 (asparaginase and isoaspartyl peptidase 1)
- DYNLT3 (dynein light chain Tctex-type 3)
- RPS6KB1 (ribosomal protein S6 kinase B1)
- GDI2 (GDP dissociation inhibitor 2)
- ATP2C1 (ATPase secretory pathway Ca2+ transporting 1)
- UTP25 (UTP25 small subunit processome component)
- IFT122 (intraflagellar transport 122)
- SRC (SRC proto-oncogene, non-receptor tyrosine kinase)
- TBC1D1 (TBC1 domain family member 1)
- CASKIN2 (CASK interacting protein 2)
- ACO2 (aconitase 2)
- CDX1 (caudal type homeobox 1)

Down-regulated or lower (33):
AAK1, ABCA5, ABCA6, ACKR1, ACRV1, AMPD2, ARHGAP15, ARMH3, ASAP3, ATP2B1, ATP9B, BABAM2, BCLAF1, CADM4, CBX8, CGA, CSF2RA, DNAJC1, DYNLL1, EPB41L1, FTSJ1, GAP43, GJB3, GORASP2, GP2,
GRM8, HCG4, NCK2, PDE4DIP, PPP2R5A, REX1BD, ST3GAL5, STAMBP

Gene list: CPC005 HA1E 24H-rhodomyrtoxin-10.0
